# CPC006 HT115 6H-importazole-60.0

Organism: Homo sapiens
Source: Enrichr library LINCS L1000 Chem Pert
Set type: genes differentially expressed after treatment with a drug or compound
Resource: https://clue.io/

Up-regulated or higher (151):
TAX1BP1, TM6SF1, NPAS2, FBXO9, UBE2C, PIGH, TAF6, TBXA2R, NOX4, FGFR4, GUF1, KIF18B, CD44, HACL2, IL22RA1, PDE4DIP, ALDH7A1, SH3BP5, DICER1, FBXO7, TM9SF1, AURKA, RARB, UBOX5, PLPBP,
HMBS, LAMP2, JAG2, DDB1, PATJ, AMACR, ANK2, KLRC3, PEX1, CARMIL1, KIAA0509, ADH5, ATP6V0E1, ARSD, REEP5, EN1, APEH, GJB3, CEP72, ZNF407, ALOX5AP, NPR2, IARS2, IFNA14, ITSN2,
PAGR1, CLN8, P2RY14, RNF19A, ADAM12, NABP1, ARHGAP19, INO80B, FAM234B, PLCE1, GABBR2, SOS2, HUNK, CHMP4A, TBC1D1, AP2S1, TCP10L3, ADRA2B, NPRL2, ACAA2, CDX1, NRXN2, PRKX, CXCR4, HUS1,
CCR9, IPO9, MAGOHB, COCH, IL12A, COPZ1, CD4, ARHGAP33, CALM1, CDH3, DLEC1, LAMC3, GGCX, TCTN1, ST3GAL6, RBCK1, KCNK5, MEAK7, SLC11A2, P2RY2, PPIA, APOE, MVB12B, TANC2, UBQLN2,
KIRREL1, ATP5F1D, JPT2, UCP3, TAPBPL, DDX31, KCTD7, ORC1, CCL8, NPBWR2, JMJD7, IPPK, WDR7, IFI44L, CEP76, RELB, C11orf71, GNAT1, LSM7, PPFIBP2, PMP22, HNF4G, CPD, DNAH9, NPRL3,
AASS, POU3F2, PRPF18, LILRA5, SPAG7, TM4SF1, KRT31, PCLAF, IFNAR1, NTRK2, ASPN, HMGA2, ID3, PPP1R14B, IDH3A, P2RY13, ATP2B3, MPP3, BRCA2, G6PC2, ID4, KAZN, MOG, ATP11A, ARHGAP22,
CCKBR

Down-regulated or lower (82):
- ABCD1 (ATP binding cassette subfamily D member 1)
- ABCF3 (ATP binding cassette subfamily F member 3)
- ACTB (actin beta)
- ACVR2B (activin A receptor type 2B)
- ADCY9 (adenylate cyclase 9)
- ADRA1A (adrenoceptor alpha 1A)
- AHNAK (AHNAK nucleoprotein)
- ALB (albumin)
- AMZ2 (archaelysin family metallopeptidase 2)
- AP1M2 (adaptor related protein complex 1 subunit mu 2)
- APPBP2 (amyloid beta precursor protein binding protein 2)
- ARAP2 (ArfGAP with RhoGAP domain, ankyrin repeat and PH domain 2)
- ART3 (ADP-ribosyltransferase 3 (inactive))
- ATG3 (autophagy related 3)
- ATOX1 (antioxidant 1 copper chaperone)
- BBS4 (Bardet-Biedl syndrome 4)
- BBX (BBX high mobility group box domain containing)
- BTC (betacellulin)
- BTG1 (BTG anti-proliferation factor 1)
- CACNB1 (calcium voltage-gated channel auxiliary subunit beta 1)
- CAMK2B (calcium/calmodulin dependent protein kinase II beta)
- CASKIN2 (CASK interacting protein 2)
- CCNC (cyclin C)
- CD207 (CD207 molecule)
- CD36 (CD36 molecule (CD36 blood group))
- CDKN2A (cyclin dependent kinase inhibitor 2A)
- CDT1 (chromatin licensing and DNA replication factor 1)
- CEP135 (centrosomal protein 135)
- CFLAR (CASP8 and FADD like apoptosis regulator)
- CHD3 (chromodomain helicase DNA binding protein 3)
- CIB2 (calcium and integrin binding family member 2)
- COPB2 (coat protein complex I subunit beta 2)
- CPB2 (carboxypeptidase B2)
- CPNE3 (copine 3)
- CPNE6 (copine 6)
- CR1 (complement C3b/C4b receptor 1 (Knops blood group))
- CRB1 (crumbs cell polarity complex component 1)
- CSGALNACT2 (chondroitin sulfate N-acetylgalactosaminyltransferase 2)
- CSNK1A1 (casein kinase 1 alpha 1)
- DAXX (death domain associated protein)
- DEGS1 (delta 4-desaturase, sphingolipid 1)
- DPT (dermatopontin)
- DSP (desmoplakin)
- DTNA (dystrobrevin alpha)
- EGR1 (early growth response 1)
- EIF2B3 (eukaryotic translation initiation factor 2B subunit gamma)
- ELK4 (ETS transcription factor ELK4)
- ESS2 (ess-2 spliceosome associated protein)
- EVA1B (eva-1 homolog B)
- FASTKD5 (FASTK mitochondrial RNA regulator 5)
- FBRS (fibrosin)
- FEV (FEV transcription factor, ETS family member)
- FPR3 (formyl peptide receptor 3)
- G3BP2 (G3BP stress granule assembly factor 2)
- GHITM (growth hormone inducible transmembrane protein)
- GREM1 (gremlin 1, DAN family BMP antagonist)
- HAVCR1 (hepatitis A virus cellular receptor 1)
- HFE (homeostatic iron regulator)
- HLA-DQB1 (major histocompatibility complex, class II, DQ beta 1)
- HOXA11 (homeobox A11)
- LST1 (leukocyte specific transcript 1)
- MPC1 (mitochondrial pyruvate carrier 1)
- NALF2 (NALCN channel auxiliary factor 2)
- NGRN (neugrin, neurite outgrowth associated)
- NR2C2 (nuclear receptor subfamily 2 group C member 2)
- PCMT1 (protein-L-isoaspartate (D-aspartate) O-methyltransferase)
- PLPP1 (phospholipid phosphatase 1)
- PPID (peptidylprolyl isomerase D)
- PTPN13 (protein tyrosine phosphatase non-receptor type 13)
- PXN (paxillin)
- QTMAN (queuosine-tRNA mannosyltransferase)
- RANBP9 (RAN binding protein 9)
- SKIC2 (SKI2 subunit of superkiller complex)
- SLC35F6 (solute carrier family 35 member F6)
- SLITRK2 (SLIT and NTRK like family member 2)
- STAT5B (signal transducer and activator of transcription 5B)
- TJP1 (tight junction protein 1)
- WDR26 (WD repeat domain 26)
- ZSCAN12 (zinc finger and SCAN domain containing 12)
- ZSCAN16 (zinc finger and SCAN domain containing 16)
- ZYX (zyxin)
- ZZEF1 (zinc finger ZZ-type and EF-hand domain containing 1)
